Gene list: CRCGN017_MCF10A.TP53.M_24H:H12
Species: Homo sapiens
Database: Harmonizome dataset Carcinogenome Chemical Perturbation Carcinogenicity Signatures
Description: tetracycline 11.27 um perturbation at 24 h in MCF10A.TP53.M (Carcinogenome)
Set type: small molecule perturbation
Association: gene-small molecule perturbation associations by differential expression of gene following small molecule perturbation
Measurement: gene expression by L1000 assay

Increased expression (43):
- MTHFD2 (methylenetetrahydrofolate dehydrogenase (NADP+ dependent) 2, methenyltetrahydrofolate cyclohydrolase)
- PCK2 (phosphoenolpyruvate carboxykinase 2, mitochondrial)
- ASNS (asparagine synthetase (glutamine-hydrolyzing))
- PHGDH (phosphoglycerate dehydrogenase)
- PYCR1 (pyrroline-5-carboxylate reductase 1)
- SPAG4 (sperm associated antigen 4)
- AARS1 (alanyl-tRNA synthetase 1)
- CHAC1 (ChaC glutathione specific gamma-glutamylcyclotransferase 1)
- PPP1R13B (protein phosphatase 1 regulatory subunit 13B)
- GRB10 (growth factor receptor bound protein 10)
- PSAT1 (phosphoserine aminotransferase 1)
- EIF4EBP1 (eukaryotic translation initiation factor 4E binding protein 1)
- NOL3 (nucleolar protein 3)
- NR3C1 (nuclear receptor subfamily 3 group C member 1)
- UBQLN2 (ubiquilin 2)
- SLC1A4 (solute carrier family 1 member 4)
- TRIB3 (tribbles pseudokinase 3)
- GARS1 (glycyl-tRNA synthetase 1)
- ATF4 (activating transcription factor 4)
- SHMT2 (serine hydroxymethyltransferase 2)
- YARS1 (tyrosyl-tRNA synthetase 1)
- MAMLD1 (mastermind like domain containing 1)
- SLC3A2 (solute carrier family 3 member 2)
- SARS1 (seryl-tRNA synthetase 1)
- HAX1 (HCLS1 associated protein X-1)
- XPOT (exportin for tRNA)
- FOS (Fos proto-oncogene, AP-1 transcription factor subunit)
- BDH1 (3-hydroxybutyrate dehydrogenase 1)
- IARS1 (isoleucyl-tRNA synthetase 1)
- CARS1 (cysteinyl-tRNA synthetase 1)
- NLRP4 (NLR family pyrin domain containing 4)
- CEBPG (CCAAT enhancer binding protein gamma)
- MARS1 (methionyl-tRNA synthetase 1)
- TIMM22 (translocase of inner mitochondrial membrane 22)
- EPRS1 (glutamyl-prolyl-tRNA synthetase 1)
- LOC128125814 (uncharacterized LOC128125814)
- COMP (cartilage oligomeric matrix protein)
- OARD1 (O-acyl-ADP-ribose deacylase 1)
- SLC1A5 (solute carrier family 1 member 5)
- DECR1 (2,4-dienoyl-CoA reductase 1)
- ANKRD11 (ankyrin repeat domain 11)
- DHRS4 (dehydrogenase/reductase 4)
- TARS1 (threonyl-tRNA synthetase 1)

Decreased expression (17):
TUBB6 GOLT1B UFM1 NR2F6 RNF167 HEATR1 INSIG1 BASP1 TUBA4A STXBP2 SRFBP1 GPRC5A S100A4 DEPDC5 CMAS HSPB1 KRT14
